# K562 HESPERADIN 1ΜM 24H

Organism: Homo sapiens
Source: Enrichr library Sciplex Drug Perturbation Signatures 2025
Set type: genes differentially expressed after treatment with a drug or compound
Resource: https://jaspar.elixir.no/

Up-regulated or higher (498):
ABCC4, ABHD2, ABHD8, ACSS2, ACTR2, ACTR3C, ACVR1, ACYP2, ADAMTS3, ADGRB3, ADGRE2, ADIPOR2, AFF1, AFF4, AGAP1, AGO3, AHCYL2, AKAP10, AMFR, AMOTL1, ANAPC16, ANK3, ANKRD26, ANKRD36C, ANKS1A,
ANO10, ANXA4, APOBEC3C, APPBP2, AQR, ARHGAP12, ARHGAP18, ARHGAP35, ARHGAP6, ARHGEF12, ARHGEF2, ARID1B, ARID4B, ARIH1, ASH2L, ATAD2, ATG7, ATOSA, ATP5F1C, ATP6V0A1, ATP6V0A2, BCAS3, BCL2L13, BCR, BMP2K,
BRD4, BRIP1, BSDC1, BSG, BTBD9, CA8, CARHSP1, CBFB, CBR4, CCDC62, CCDC91, CCND3, CCSER2, CD55, CD58, CDC27, CDC42BPA, CDH12, CDR2, CFAP70, CFDP1, CHCHD3, CHD9, CHPT1, CLASP1,
CLCN3, CLEC16A, CLIC4, CLTCL1, CMC4, CNOT4, CNST, COPB1, CORO1C, CORO2A, CPED1, CPPED1, CPQ, CR1L, CRPPA, CUL3, CUTA, DCAF6, DENND1B, DENND4A, DENND4C, DHRS3, DIAPH1, DIP2A, DIP2B,
DMXL1, DNAAF9, DNAH14, DNAH8, DNAJC16, DNAJC9, DNASE1, DNM1, DOCK2, DOCK8, DOK7, DYM, DYNC2I1, ECM1, EDC3, EDEM3, EEIG2, EIF2AK1, EIF4G3, ELF2, ELL2, ELOF1, ELOVL6, EMC7, EMP3,
ENSA, EPB41, EPS15, ERC1, ERN1, ETV6, EVI5, EXOC3L2, EXOC4, EXOC6, EXOC6B, EZR, FADS2, FAM117A, FARS2, FASTKD1, FAXDC2, FBH1, FBXL13, FBXL17, FBXL20, FBXO11, FBXO22, FBXO9, FDFT1,
FGD6, FHIT, FLNA, FLOT2, GALNT5, GDA, GDNF, GFI1B, GFOD1, GGT7, GIPR, GLG1, GMPR, GMPS, GNB1, GNGT1, GOLM2, GOT2, GP6, GPATCH8, GPBP1L1, GPC5, GPCPD1, GPD2, GRN,
GSE1, H2BC11, HDAC8, HECTD4, HEPH, HERC1, HERC2, HERC4, HIP1, HIPK2, HIRA, HS2ST1, HYCC2, IARS2, IDI1, IGSF1, INTS6, INTS6L, INVS, IPO9, IQGAP2, IST1, ITFG1, ITGA2B, ITPR1,
JAK1, JAK2, KANSL1, KAT2B, KDM2A, KDM2B, KEL, KIAA0319L, KIAA0513, KIAA1328, KIF13B, KIF5B, KLHL18, KLHL20, KLHL22, KMT2C, KMT2E, KPNA6, LAMP2, LARS2, LIMS1, LMNA, LMO2, LONP2, LPAR5,
LRBA, LRP10, LRP12, LRRC4B, LTBP1, LUZP1, MAN1A1, MANBA, MAP2K5, MAP3K5, MAP3K7, MAPK1, MAPKAPK2, MBD5, MBOAT2, MBOAT7, MBTD1, MCAM, MECP2, MED13, MED15, MEF2A, MEF2C, MEIS1, MEIS2,
MFGE8, MFSD2B, MGME1, MGST3, MICAL2, MICALL2, MINDY2, MINK1, MITF, MKLN1, MLXIP, MOB1B, MTCH2, MTHFR, MTMR14, MTR, MUSK, MYL12A, MYL4, MYO19, MYO1D, MYSM1, N4BP2L2, NAV1, NBEAL1,
NECTIN2, NEDD4, NEK1, NF1, NFAT5, NFYC, NIPBL, NOSTRIN, NPL, NPRL3, NR2C2, NSD2, NSD3, NSMCE1, NT5DC1, NUFIP2, OGDH, OLA1, OR2AT4, OXCT1, P2RX1, PAPOLA, PAXIP1, PCDHB16, PCMT1,
PDCD6IP, PDE3B, PDPK1, PDS5A, PDZD8, PEAK1, PGPEP1, PHF20, PHF21A, PI4KA, PIK3C2A, PIK3C3, PIP4P2, PITPNB, PKN1, PLCB1, PLCL1, PLD3, PNKD, POLR2A, POTEF, PPIB, PPP1R9B, PPP2R5C, PRDX5,
PRIM2, PRKACB, PRKAR2B, PRKN, PRKRIP1, PROC, PRPSAP1, PTGES2, PTPN4, RAB10, RAB31, RAB6A, RAB8B, RABGAP1L, RAP1A, RC3H1, RDH10, RERE, RHAG, RHCE, RICTOR, RIOK3, RNF111, RNF115, RNF138,
RNF19A, RNF2, RNGTT, ROCK2, RORA, RPS6KA3, RPS6KA5, RSF1, RSRP1, SATB2, SCAMP1, SCYL2, SDCCAG8, SDHB, SEC24A, SENP5, SERPINA2, SERPINB6, SERTAD2, SESN1, SGMS1, SIK2, SIPA1L3, SIRAL2, SKAP2,
SLC30A9, SLC38A10, SLC38A6, SLC44A5, SLCO2B1, SMAD3, SMARCA5, SMG6, SNAP29, SNX9, SOD2, SOX6, SPAG9, SPAST, SPATS2, SPIRE1, SPTLC2, SRBD1, SREBF2, SRSF4, SSBP2, SSH2, ST3GAL2, ST7L, ST8SIA6,
STAT2, STAT3, STEAP1B, STIM1, STK40, STRIP2, STRN, STXBP5, SUCO, SUPT6H, SYAP1, TAC4, TAMM41, TANGO2, TAOK1, TAOK3, TBC1D5, TBCK, TCTN3, TEC, TENM1, TEX9, TFDP2, THAP6, THOC2,
TIAM2, TLK1, TLN1, TMCO1, TMEM135, TMEM165, TMEM245, TMEM267, TNFAIP8, TNIK, TNRC6B, TOMM70, TOP6BL, TP53, TPMT, TRA2A, TRAPPC9, TRIM24, TSG101, TSGA10, TTF2, TUSC3, TXK, UBE2D2, UBE2D3,
UBE2H, UBL4A, UBR1, UBR3, UBR5, UBXN2A, UBXN8, UHMK1, UIMC1, UPF2, USP25, USP34, USP9X, VCL, VEZT, VMP1, VPS13B, VPS13D, VPS26A, WAPL, WDFY3, WDR37, WDR44, WDR45, WDR82,
WIPF2, XPO1, XPO7, XXYLT1, YES1, YPEL1, ZBTB2, ZBTB35, ZBTB38, ZCCHC7, ZDHHC14, ZEB2, ZFAND3, ZFPM2, ZMIZ1, ZMYM4, ZMYND8, ZNF277, ZNF440, ZNF451, ZNF609, ZNF804A, ZNF846

Down-regulated or lower (497):
DNAJC2, SETD2, ARHGAP21, MTHFD1, DBF4B, NELFA, HSPD1, UBAC1, ECD, MDN1, MAP4K4, CCT4, DNAJC7, BRWD1, SLC25A37, PMEPA1, TMC6, FNDC3B, MKI67, OTUD7B, PTPN7, SET, DNAJC5, FGF13, GAB2,
DOCK9, SCAI, PPIP5K2, HNRNPC, XRCC5, SETX, SCN9A, SLMAP, SUZ12, RBM26, CTSC, AKAP11, SMARCA4, MAML2, EIF4G1, HUWE1, LBR, VKORC1L1, LARP1, RABL6, SRP72, CNKSR3, SUCLG2, CABIN1, METTL8,
BZW2, ATP2A2, DHX9, DLGAP3, ANTXR2, PTP4A2, SMCHD1, RBM6, NIBAN1, NUP153, WASF2, SMG1, CNOT1, RANBP1, TICRR, DIAPH3, HNRNPF, USP6NL, RNF217, YDJC, PBK, CEP152, HSP90AB1, PTMA, ABCF1,
UBC, GNPTAB, AFG2A, SRMS, TET3, SLC19A1, CUL1, EEF2, ASPM, PPA1, RPL23A, MFN2, CDK6, HNRNPR, UBE2L3, SLC6A6, AKAP8L, TAGLN2, AMBRA1, FKBP5, RPS12, N4BP2, MICAL3, SMC4, ALDH1A2,
SRRM2, KIF18B, LIMA1, SLA2, NAE1, UCHL5, TNPO3, PRRC2A, SLC7A5, NARS1, LIN28B, RPL7A, ENOX2, DSTYK, ACTN4, TGFBR3, TASOR2, HSP90B1, BRCA1, CSNK2A2, PRKCA, CMSS1, MCPH1, PSME4, ZNF83,
BCAT1, AGPAT5, BUB1B, CREB3L2, TMPO, DLGAP4, TXNIP, QSER1, ASPH, ITGB1, HMGN1, XPNPEP3, LCLAT1, RTN4, RBMX, EIF3I, SMAP2, TMEM273, CHD4, SOS1, NR2F2, FANCI, TRIM27, TBCA, IMMP2L,
VPS51, CALU, CHML, STAT5B, MCM8, KIF2C, EIF2S3, CSDE1, FBXO42, CRADD, EPRS1, CCDC57, ANK1, XRCC2, ANP32B, PNPT1, SORCS1, KHDRBS1, SLC25A1, AK1, RHOH, SEC13, SQSTM1, NUP160, FBXO17,
SMC1A, AIG1, CKAP5, DNM2, TIMP1, EP300, WAC, WARS1, PARVB, WDR26, OSBPL9, YARS1, BCL2L1, NUMA1, NUDT4, RPL13A, HLTF, CHD7, ARL15, ZRANB3, EHBP1, RPL7L1, LAPTM4B, PDE4DIP, EIF4B,
PTCD3, SLC7A11, ANAPC5, UGGT2, PRR11, ARID3A, RAB27A, MDH2, SACK1A, KIF15, MARCHF3, CASS4, URB1, TBC1D4, COMT, CTNNA1, ZFR, EIF3A, TCF7L2, WWOX, RPS18, SCFD2, EPB41L2, NLN, DDX56,
BCOR, GSPT1, SEPTIN9, HBG1, CXXC5, KIF13A, TTBK2, LRRC61, SKIC3, PARP1, CERS6, YWHAZ, SMYD3, KNL1, EIF2B3, PACSIN2, KHSRP, FBXW7, SUMF1, SLC29A2, SF3A3, CUX1, SRPK1, MAP4, KLHDC10,
DCP1A, ANKRD28, DSCAM, BAZ1B, ENO1, CELF1, INPP4A, LDHA, NAP1L1, PRR16, ECE1, HCFC1, SNX6, SHCBP1, CDKAL1, TAF1, MIA3, PRRC2C, ACBD6, FNDC3A, VTA1, PDIA3, CCT3, IGF2BP2, FLNC,
QKI, SLC2A3, SAFB, LONP1, PTPRJ, XRCC4, ST6GAL1, RNF213, CHLSN, LDLR, ABL1, WDR4, TUBB, EPHB6, HSP90AA1, HAUS6, GFPT1, AHCTF1, EIF3B, RPLP2, RPL28, CHD1, SYNJ2, CHST11, SERBP1,
IARS1, MTHFD1L, PTPRC, RAB11FIP1, AGPAT3, SCG3, KIF2A, UTP20, LASP1, RLF, CSE1L, CTBP2, MACF1, NCAM2, PICALM, TOP2A, COG5, NFX1, MON2, CHKA, ERGIC3, TFCP2, ESRRB, RPS14, NUP107,
RPS2, PIEZO1, NR6A1, CARD11, RRM1, LIN9, CD44, DYNC1H1, TM9SF2, CENPF, RPL15, ITPRIP, TBL1X, DDIT4, SIL1, RALGDS, ZC3H7B, PARD3B, TRIM44, DDX50, ECPAS, LYRM4, RIC1, TRAPPC10, PRPF38B,
RAD9A, ANLN, PITX1, ADD3, GCC2, ANKS6, SEMA3A, TMEM87A, PRC1, CDC42, GRB10, GATAD2A, FAM13A, PCDH9, HDAC7, PREPL, NRDC, NUCKS1, TPX2, MEIOB, DNMT1, RBM15, NOP58, AZIN1, UTRN,
GOLGB1, HMGA1, DFFA, FTL, RSRC1, RPL11, MSI2, UVRAG, HDAC1, ANKRD12, RNF157, HSPA5, GART, EEA1, RB1CC1, TMEM209, SEL1L, MAP3K2, PA2G4, NCALD, PRELID2, TBCE, PKP4, NMU, RACK1,
LARS1, STRN3, ITGA5, KRT8, CASP8AP2, ENPP3, WDPCP, RPL19, MAP4K3, TSC22D2, COASY, TAF1D, NUMB, TXNRD1, R3HDM1, SFPQ, FAF1, DOCK7, WSB1, TMEM181, KCNQ5, NLK, SRPK2, GTF2IRD1, SORT1,
BACH2, UBE2G2, NDC1, SAMSN1, RRAS2, UBA6, CELF2, FNBP1, DST, RPS16, CDC7, TUBA1B, ABL2, SND1, CDC25C, HEATR1, PRKDC, NAA25, KIDINS220, SEMA4B, CCT5, NGLY1, TLK2, GATA2, PPP1CC,
LRPPRC, GBE1, RPL8, ADAMTS14, FER, CENPP, CFLAR, AGPS, CEP170, MAP7, PRKCB, HMGB1, EIF1, RPL18, CENPE, GOLGA4, ARID1A, NOL9, LMNB1, EML4, RPS8, FBXO34, NPM1, SMARCC1, CHD8,
UBE2E1, CMTM4, NUDC, LRIF1, MRPL13, MBNL1, ANKRD11, PUM3, CALR, TPR, USP47, GPHN, CLIP2, TUBB4B, TCP1, HNRNPA2B1, TCF12, ZNF292, NCOR2, KDM3B, HNRNPU, SAMD4A
